# CPC006 JHUEM2 6H-hdac6 inhibitor isox-10.0

Organism: Homo sapiens
Source: Enrichr library LINCS L1000 Chem Pert
Set type: genes differentially expressed after treatment with a drug or compound
Resource: https://clue.io/

Up-regulated or higher (98):
- ACTL7A (actin like 7A)
- ADCY9 (adenylate cyclase 9)
- AGL (amylo-alpha-1,6-glucosidase and 4-alpha-glucanotransferase)
- AK2 (adenylate kinase 2)
- AKAP13 (A-kinase anchoring protein 13)
- ALDH9A1 (aldehyde dehydrogenase 9 family member A1)
- ALDOA (aldolase, fructose-bisphosphate A)
- APEH (acylaminoacyl-peptide hydrolase)
- APMAP (adipocyte plasma membrane associated protein)
- AQP1 (aquaporin 1 (Colton blood group))
- ARG2 (arginase 2)
- BAP1 (BRCA1 associated deubiquitinase 1)
- BNIP3 (BCL2 interacting protein 3)
- BRD3OS (BRD3 opposite strand)
- C1QA (complement C1q A chain)
- C1QB (complement C1q B chain)
- C6orf62 (chromosome 6 open reading frame 62)
- CALM1 (calmodulin 1)
- CCDC144A (coiled-coil domain containing 144A)
- CCNA1 (cyclin A1)
- CCNA2 (cyclin A2)
- CCND2 (cyclin D2)
- CCR2 (C-C motif chemokine receptor 2)
- CHCHD7 (coiled-coil-helix-coiled-coil-helix domain containing 7)
- CLEC1B (C-type lectin domain family 1 member B)
- CLN5 (CLN5 lysosomal BMP synthase)
- CMPK1 (cytidine/uridine monophosphate kinase 1)
- COPZ2 (coat protein complex I subunit zeta 2)
- CORO1A (coronin 1A)
- CRNN (cornulin)
- CTBP2 (C-terminal binding protein 2)
- CTNNA1 (catenin alpha 1)
- CXCL10 (C-X-C motif chemokine ligand 10)
- DKK3 (dickkopf Wnt signaling pathway inhibitor 3)
- DPT (dermatopontin)
- DSP (desmoplakin)
- ELK4 (ETS transcription factor ELK4)
- EPHA3 (EPH receptor A3)
- EPS8L1 (EPS8 signaling adaptor L1)
- F7 (coagulation factor VII)
- GOLGA1 (golgin A1)
- GYPA (glycophorin A (MNS blood group))
- H2BC8 (H2B clustered histone 8)
- HESX1 (HESX homeobox 1)
- IL17RC (interleukin 17 receptor C)
- ITGB2 (integrin subunit beta 2)
- ITGB3 (integrin subunit beta 3)
- ITPK1 (inositol-tetrakisphosphate 1-kinase)
- ITSN1 (intersectin 1)
- KAT7 (lysine acetyltransferase 7)
- KDM6A (lysine demethylase 6A)
- L1CAM (L1 cell adhesion molecule)
- LAMB4 (laminin subunit beta 4)
- LRTM1 (leucine rich repeat transmembrane protein 1)
- LSM14A (LSM14A mRNA processing body assembly factor)
- MARS1 (methionyl-tRNA synthetase 1)
- MIF (macrophage migration inhibitory factor)
- MTCL1 (microtubule crosslinking factor 1)
- MTF2 (metal response element binding transcription factor 2)
- NFIB (nuclear factor I B)
- NPEPL1 (aminopeptidase like 1)
- OPRM1 (opioid receptor mu 1)
- PAGR1 (PAXIP1 associated glutamate rich protein 1)
- PGM1 (phosphoglucomutase 1)
- PLS1 (plastin 1)
- PROS1 (protein S)
- PRX (periaxin)
- PRY (PTPN13 like Y-linked)
- PTK2B (protein tyrosine kinase 2 beta)
- RIMS2 (regulating synaptic membrane exocytosis 2)
- RREB1 (ras responsive element binding protein 1)
- SERPINB13 (serpin family B member 13)
- SLC26A1 (solute carrier family 26 member 1)
- SOD2 (superoxide dismutase 2)
- SPINK2 (serine peptidase inhibitor Kazal type 2)
- SRC (SRC proto-oncogene, non-receptor tyrosine kinase)
- STUM (stum, mechanosensory transduction mediator homolog)
- TADA3 (transcriptional adaptor 3)
- TCP10L3 (t-complex 10 like 3 (pseudogene))
- TEDC2 (tubulin epsilon and delta complex 2)
- TJP1 (tight junction protein 1)
- TMT1A (thiol methyltransferase 1A)
- TRD (T cell receptor delta locus)
- TRIM2 (tripartite motif containing 2)
- WASHC3 (WASH complex subunit 3)
- WSB1 (WD repeat and SOCS box containing 1)
- WWC2 (WW and C2 domain containing 2)
- ZNF783 (zinc finger protein 783)
- ZNF79 (zinc finger protein 79)
- ZNF821 (zinc finger protein 821)
- ZNF862 (zinc finger protein 862)
- ZNF91 (zinc finger protein 91)
- ZNHIT2 (zinc finger HIT-type containing 2)
- ZNHIT3 (zinc finger HIT-type containing 3)
- ZNHIT6 (zinc finger HIT-type containing 6)
- ZPBP (zona pellucida binding protein)
- ZSCAN12 (zinc finger and SCAN domain containing 12)
- ZYX (zyxin)

Down-regulated or lower (70):
ABCG1, ACSL5, ADGRE5, AGER, ANK1, AP3D1, AQP9, ARID1A, ARID3B, ASF1B, ASGR1, ASS1, BBS10, BLCAP, CASP3, CCDC170, CCHCR1, CCL5, CCNT2, CDH2, CDHR1, CDK5RAP3, CHRNA5, CNOT6, CR2,
CRIPT, CROCC, CYB5B, CYP1A1, CYP2A7P1, DAXX, DCAF8, DDX31, DDX43, DENR, DMAC2L, EAF2, EHMT1, EIF3M, EPHB2, ERLIN1, EYA2, FAM163A, FKBP14, GAA, GAPDH, GBX1, GFPT1, GUF1, HFE,
HRC, INF2, ING1, ITGAE, KRT4, METRN, NALF2, P3H2, PFKL, PIGF, PSMB10, RAI14, RAP1GAP, RUVBL1, SHB, SKP1, SUGCT, TMEM109, USP14, ZXDB
